CPC012 A375 6H-t5212475-10.0
Homo sapiens, Enrichr library LINCS L1000 Chem Pert

Set type: genes differentially expressed after treatment with a drug or compound
Resource: https://clue.io/

Up-regulated or higher (146):
- PARD3 (par-3 family cell polarity regulator)
- DCAF11 (DDB1 and CUL4 associated factor 11)
- ARHGAP22 (Rho GTPase activating protein 22)
- ARHGAP35 (Rho GTPase activating protein 35)
- PHGDH (phosphoglycerate dehydrogenase)
- GHR (growth hormone receptor)
- PTK2B (protein tyrosine kinase 2 beta)
- MAP4K1 (mitogen-activated protein kinase kinase kinase kinase 1)
- SHTN1 (shootin 1)
- SIRT3 (sirtuin 3)
- CFH (complement factor H)
- NR4A3 (nuclear receptor subfamily 4 group A member 3)
- ARHGEF3 (Rho guanine nucleotide exchange factor 3)
- CEP104 (centrosomal protein 104)
- BRD3OS (BRD3 opposite strand)
- TM9SF1 (transmembrane 9 superfamily member 1)
- WDR7 (WD repeat domain 7)
- ACSF2 (acyl-CoA synthetase family member 2)
- RTN3 (reticulon 3)
- NPR3 (natriuretic peptide receptor 3)
- MAP2K2 (mitogen-activated protein kinase kinase 2)
- AKAP8L (A-kinase anchoring protein 8 like)
- SYTL2 (synaptotagmin like 2)
- FLJ42627 (uncharacterized LOC645644)
- TRAM2 (translocation associated membrane protein 2)
- PKLR (pyruvate kinase L/R)
- PHKB (phosphorylase kinase regulatory subunit beta)
- CLCNKB (chloride voltage-gated channel Kb)
- SEC63 (SEC63 protein translocation regulator)
- GPR22 (G protein-coupled receptor 22)
- KDM5B (lysine demethylase 5B)
- CPD (carboxypeptidase D)
- ITSN1 (intersectin 1)
- LAMP2 (lysosome associated membrane protein 2)
- MACO1 (macoilin 1)
- IBTK (inhibitor of Bruton tyrosine kinase)
- ATOSB (atos homolog B)
- OPRPN (opiorphin prepropeptide)
- IPO7 (importin 7)
- NPHP4 (nephrocystin 4)
- NPY (neuropeptide Y)
- KCNJ12 (potassium inwardly rectifying channel subfamily J member 12)
- ULK2 (unc-51 like autophagy activating kinase 2)
- AK2 (adenylate kinase 2)
- CHD8 (chromodomain helicase DNA binding protein 8)
- IFNGR1 (interferon gamma receptor 1)
- KIF22 (kinesin family member 22)
- ETV2 (ETS variant transcription factor 2)
- DNMT1 (DNA methyltransferase 1)
- SOD1 (superoxide dismutase 1)
- RPA1 (replication protein A1)
- PATJ (PATJ crumbs cell polarity complex component)
- ADAMTS8 (ADAM metallopeptidase with thrombospondin type 1 motif 8)
- PPFIBP2 (PPFIB scaffold protein 2)
- GTF2H2B (general transcription factor IIH subunit 2B (pseudogene))
- TANK (TRAF family member associated NFKB activator)
- ALDH1L1 (aldehyde dehydrogenase 1 family member L1)
- ZXDB (zinc finger X-linked duplicated B)
- ARHGAP33 (Rho GTPase activating protein 33)
- TMPRSS3 (transmembrane serine protease 3)
- AFF1 (ALF transcription elongation factor 1)
- HLF (HLF transcription factor, PAR bZIP family member)
- ARHGAP19 (Rho GTPase activating protein 19)
- DVL1 (dishevelled segment polarity protein 1)
- HSP90B1 (heat shock protein 90 beta family member 1)
- TGM2 (transglutaminase 2)
- PROM1 (prominin 1)
- KDM4A (lysine demethylase 4A)
- HAVCR1 (hepatitis A virus cellular receptor 1)
- PLCE1 (phospholipase C epsilon 1)
- JMJD7 (jumonji domain containing 7)
- OGFRL1 (opioid growth factor receptor like 1)
- MAPRE3 (microtubule associated protein RP/EB family member 3)
- TM4SF1 (transmembrane 4 L six family member 1)
- AASS (aminoadipate-semialdehyde synthase)
- FOXC2 (forkhead box C2)
- IGLV6-57 (immunoglobulin lambda variable 6-57)
- CGA (glycoprotein hormones, alpha polypeptide)
- FAIM (Fas apoptotic inhibitory molecule)
- ABCA4 (ATP binding cassette subfamily A member 4)
- ANK1 (ankyrin 1)
- DTL (denticleless E3 ubiquitin protein ligase adapter)
- TFCP2 (transcription factor CP2)
- CST6 (cystatin E/M)
- ADH5 (alcohol dehydrogenase 5 (class III), chi polypeptide)
- NRP2 (neuropilin 2)
- EPS15 (epidermal growth factor receptor pathway substrate 15)
- HEMK1 (HemK methyltransferase 1, mitochondrial release factors N(5)-glutamine)
- NBR1 (NBR1 autophagy cargo receptor)
- NPR2 (natriuretic peptide receptor 2)
- HUNK (hormonally up-regulated Neu-associated kinase)
- PTPN21 (protein tyrosine phosphatase non-receptor type 21)
- ARMC1 (armadillo repeat containing 1)
- CCKAR (cholecystokinin A receptor)
- RREB1 (ras responsive element binding protein 1)
- HOMER2 (homer scaffold protein 2)
- UTP14A (UTP14A small subunit processome component)
- PIH1D1 (PIH1 domain containing 1)
- CAPN10 (calpain 10)
- NPTN (neuroplastin)
- TLCD3A (TLC domain containing 3A)
- IL27RA (interleukin 27 receptor subunit alpha)
- EN1 (engrailed homeobox 1)
- ITGA8 (integrin subunit alpha 8)
- CRY2 (cryptochrome circadian regulator 2)
- MELK (maternal embryonic leucine zipper kinase)
- IDUA (alpha-L-iduronidase)
- SMYD3 (SET and MYND domain containing 3)
- LAP3 (leucine aminopeptidase 3)
- MEIS3P1 (Meis homeobox 3 pseudogene 1)
- KIF18B (kinesin family member 18B)
- GTF2H3 (general transcription factor IIH subunit 3)
- ABCD3 (ATP binding cassette subfamily D member 3)
- CBLL1 (Cbl proto-oncogene like 1)
- DGCR11 (DiGeorge syndrome critical region gene 11)
- UGCG (UDP-glucose ceramide glucosyltransferase)
- MTMR7 (myotubularin related protein 7)
- KCNJ3 (potassium inwardly rectifying channel subfamily J member 3)
- PID1 (phosphotyrosine interaction domain containing 1)
- MT1G (metallothionein 1G)
- ADCYAP1 (adenylate cyclase activating polypeptide 1)
- ABR (ABR activator of RhoGEF and GTPase)
- RGS9 (regulator of G protein signaling 9)
- IFNW1 (interferon omega 1)
- GAPDH (glyceraldehyde-3-phosphate dehydrogenase)
- MAPK14 (mitogen-activated protein kinase 14)
- PNP (purine nucleoside phosphorylase)
- NASP (nuclear autoantigenic sperm protein)
- ZNF586 (zinc finger protein 586)
- MARF1 (meiosis regulator and mRNA stability factor 1)
- CDC27 (cell division cycle 27)
- DYNC1LI2 (dynein cytoplasmic 1 light intermediate chain 2)
- DTNA (dystrobrevin alpha)
- IL16 (interleukin 16)
- DICER1 (dicer 1, ribonuclease III)
- MPP3 (MAGUK p55 scaffold protein 3)
- HNF4G (hepatocyte nuclear factor 4 gamma)
- CLDN7 (claudin 7)
- ITM2B (integral membrane protein 2B)
- CD44 (CD44 molecule (IN blood group))
- BIRC2 (baculoviral IAP repeat containing 2)
- TCP11L1 (t-complex 11 like 1)
- LAMA1 (laminin subunit alpha 1)
- NCR3 (natural cytotoxicity triggering receptor 3)
- NOTCH1 (notch receptor 1)
- NPEPL1 (aminopeptidase like 1)

Down-regulated or lower (91):
ACAT1, ADM, ADO, ALDH9A1, ALDOA, ALX3, APPBP2, ARHGAP25, ARL3, ARPC2, ASB1, ASIC2, ATP2C1, ATP6V1D, ATRN, ATXN7L1, B3GALT2, BABAM2, BCAT1, BHLHE40, BLCAP, BNIP3L, BTC, BUB1, CACNB1,
CALM1, CAMK2A, CASP3, CASP6, CCDC33, CCN2, CCT8, CD86, CDC34, CHEK1, CLEC1B, COL8A1, COPB2, CPNE6, CREBBP, CSNK2A1, CYP1A1, DAXX, DHRS2, DHRS9, DMPK, DPP4, DYRK1B, EBP, EGFR,
EPHB1, ESRP2, ESS2, EXOC3, FAM114A2, FERMT2, FKBP4, FLOT1, FOXA2, GATA4, GGA1, GNG11, HAGH, HCN2, HLA-DOB, HS3ST1, HSP90AB1, IL6, INPP1, IPO13, KIF14, LYRM1, LYRM9, MAPKAPK2, NELFB,
NGRN, NPEPL1, NPRL2, PCM1, PRKACA, QTMAN, RTN2, SESN1, SGCB, SIRAL2, TIMM17B, TMCO1, TNFRSF4, TP53BP1, USP6NL, ZNF451
